Gene list: CPC006 U937 6H-BRD-K52075040-44.4
Species: Homo sapiens
Database: Enrichr library LINCS L1000 Chem Pert
Set type: genes differentially expressed after treatment with a drug or compound
Resource: https://clue.io/

Up-regulated or higher (96):
ABR, ACTL7A, ADCY9, ADCYAP1, ADH5, AGRN, AKAP8L, AKAP9, ANKRD12, ANXA2P1, ANXA2P2, ASRGL1, BTF3P11, C2CD5, CAPN10, CAPRIN1, CCDC25, CCL25, CD81, CDK16, CFH, CGREF1, CHRNA5, CHRNG, CLEC16A,
CLN3, CLU, CMAS, CRBN, CUL9, CYP2E1, CYP2W1, DCAF11, DENR, DICER1, DPT, DTL, EFHD1, ENSA, EP300, EPS8, ERG, ERG28, ERLIN1, ETV2, FBXO21, FBXO9, FGF14, FKBP1A, GRIN1,
HMOX1, HSP90B1, HSPH1, HUNK, HUS1, IGHM, IL12A, ITGB3, ITSN1, KIF1B, KRT18, KRT4, LHX1, MELK, MIA2, MPZL1, MTCL1, NELFCD, NOX1, NPAS2, NPBWR2, NR2F6, NR3C1, NTRK2, PKP3,
PMP22, PMPCA, PNLIPRP2, PPWD1, PRB1, PTK2B, QKI, RARB, RASGRF1, RFC5, RGS9, SMC1A, SMYD3, SPACA9, ST3GAL6, TAF4, TBXA2R, TFAM, TJAP1, TM4SF1, ZNF586

Down-regulated or lower (70):
- STX4 (syntaxin 4)
- CEP57 (centrosomal protein 57)
- CIB2 (calcium and integrin binding family member 2)
- ECEL1 (endothelin converting enzyme like 1)
- DDAH1 (dimethylarginine dimethylaminohydrolase 1)
- BCL6 (BCL6 transcription repressor)
- CAMK2A (calcium/calmodulin dependent protein kinase II alpha)
- TNFRSF4 (TNF receptor superfamily member 4)
- CD68 (CD68 molecule)
- ARHGAP35 (Rho GTPase activating protein 35)
- ATP2C1 (ATPase secretory pathway Ca2+ transporting 1)
- CDK1 (cyclin dependent kinase 1)
- AIMP2 (aminoacyl tRNA synthetase complex interacting multifunctional protein 2)
- ERBB2 (erb-b2 receptor tyrosine kinase 2)
- RC3H2 (ring finger and CCCH-type domains 2)
- CCT8 (chaperonin containing TCP1 subunit 8)
- BAD (BCL2 associated agonist of cell death)
- CALHM2 (calcium homeostasis modulator family member 2)
- GMCL1 (germ cell-less 1, spermatogenesis associated)
- CD6 (CD6 molecule)
- EHD1 (EH domain containing 1)
- BHLHE40 (basic helix-loop-helix family member e40)
- CTNNA1 (catenin alpha 1)
- CDK10 (cyclin dependent kinase 10)
- ATP2B2 (ATPase plasma membrane Ca2+ transporting 2)
- FAM13A (family with sequence similarity 13 member A)
- CCR9 (C-C motif chemokine receptor 9)
- DOC2B (double C2 domain beta)
- FXYD5 (FXYD domain containing ion transport regulator 5)
- ICAM3 (intercellular adhesion molecule 3)
- BABAM2 (BRISC and BRCA1 A complex member 2)
- ZNF451 (zinc finger protein 451)
- H2BC8 (H2B clustered histone 8)
- FAM149A (family with sequence similarity 149 member A)
- DDX10 (DEAD-box helicase 10)
- PIK3C3 (phosphatidylinositol 3-kinase catalytic subunit type 3)
- ASMT (acetylserotonin O-methyltransferase)
- GBE1 (1,4-alpha-glucan branching enzyme 1)
- LPGAT1 (lysophosphatidylglycerol acyltransferase 1)
- CALM1 (calmodulin 1)
- ATP5PO (ATP synthase peripheral stalk subunit OSCP)
- AKR1C1 (aldo-keto reductase family 1 member C1)
- GATA1 (GATA binding protein 1)
- PLSCR2 (phospholipid scramblase 2)
- HMG20B (high mobility group 20B)
- ATF4 (activating transcription factor 4)
- CYP3A43 (cytochrome P450 family 3 subfamily A member 43)
- SMNDC1 (survival motor neuron domain containing 1)
- HS3ST1 (heparan sulfate-glucosamine 3-sulfotransferase 1)
- HLA-DRA (major histocompatibility complex, class II, DR alpha)
- FBN1 (fibrillin 1)
- NQO2 (N-ribosyldihydronicotinamide:quinone dehydrogenase 2)
- ACKR1 (atypical chemokine receptor 1 (Duffy blood group))
- ZNF862 (zinc finger protein 862)
- CHMP6 (charged multivesicular body protein 6)
- CLTB (clathrin light chain B)
- SESN1 (sestrin 1)
- EPRS1 (glutamyl-prolyl-tRNA synthetase 1)
- TSR3 (TSR3 ribosome maturation factor)
- SGCB (sarcoglycan beta)
- BNIP3L (BCL2 interacting protein 3 like)
- FKBP4 (FKBP prolyl isomerase 4)
- XBP1 (X-box binding protein 1)
- BCLAF1 (BCL2 associated transcription factor 1)
- ETF1 (eukaryotic translation termination factor 1)
- CCN2 (cellular communication network factor 2)
- GFRA2 (GDNF family receptor alpha 2)
- CLINT1 (clathrin interactor 1)
- CTRL (chymotrypsin like)
- CSNK1A1 (casein kinase 1 alpha 1)
